Organism: Homo sapiens
Source: Harmonizome dataset Carcinogenome Chemical Perturbation Carcinogenicity Signatures
Set type: small molecule perturbation
Association: gene-small molecule perturbation associations by differential expression of gene following small molecule perturbation
Measurement: gene expression by L1000 assay

Increased expression (29):
SPAG4 CNRIP1 SLC5A6 CASP2 CDCA4 PRKCQ HYOU1 COMP WIF1 MCUR1 ACAA1 NUCB2 CEPT1 PYCR1 PTK2 TPD52L2 RNF123 CNNM3 EIF5AL1 RBBP5 CHPF HPRT1 FBXL12 MTA2 MAGT1
FOXO3 MDM4 LSR SSR3

Decreased expression (29):
- CDC45 (cell division cycle 45)
- PPP2R5E (protein phosphatase 2 regulatory subunit B'epsilon)
- HMG20B (high mobility group 20B)
- POLR2I (RNA polymerase II subunit I)
- TIPARP (TCDD inducible poly(ADP-ribose) polymerase)
- THAP11 (THAP domain containing 11)
- COTL1 (coactosin like F-actin binding protein 1)
- CIAPIN1 (cytokine induced apoptosis inhibitor 1)
- CDC25B (cell division cycle 25B)
- IER3 (immediate early response 3)
- TBCB (tubulin folding cofactor B)
- PIK3C2B (phosphatidylinositol-4-phosphate 3-kinase catalytic subunit type 2 beta)
- IL4R (interleukin 4 receptor)
- CXCR2 (C-X-C motif chemokine receptor 2)
- PDCD5 (programmed cell death 5)
- MFSD12 (major facilitator superfamily domain containing 12)
- UQCR10 (ubiquinol-cytochrome c reductase, complex III subunit X)
- GPATCH1 (G-patch domain containing 1)
- DHX38 (DEAH-box helicase 38)
- IL36G (interleukin 36 gamma)
- DLL3 (delta like canonical Notch ligand 3)
- CAPNS1 (calpain small subunit 1)
- TSPAN3 (tetraspanin 3)
- FFAR2 (free fatty acid receptor 2)
- FRK (fyn related Src family tyrosine kinase)
- HSPA2 (heat shock protein family A (Hsp70) member 2)
- TMEM147 (transmembrane protein 147)
- RGS2 (regulator of G protein signaling 2)
- CERS1 (ceramide synthase 1)

Gene set: CRCGN015_MCF10A.TP53.M_24H:H24
CH-223191 11.21 um perturbation at 24 h in MCF10A.TP53.M (Carcinogenome)
